Digitoxin_A-172
Homo sapiens, Harmonizome dataset Tahoe Therapeutics Tahoe 100M Perturbation Atlas

Digitoxin perturbation in A-172 cell line (Tahoe Therapeutics)

Set type: drug perturbation
Association: gene-drug perturbation associations by differential expression of gene following drug perturbation
Measurement: gene expression by RNA-seq

Increased expression (100):
- VIM (vimentin)
- AKAP12 (A-kinase anchoring protein 12)
- IGFBP3 (insulin like growth factor binding protein 3)
- TRIO (trio Rho guanine nucleotide exchange factor)
- ADAMTS6 (ADAM metallopeptidase with thrombospondin type 1 motif 6)
- DCBLD2 (discoidin, CUB and LCCL domain containing 2)
- PODXL (podocalyxin like)
- COL5A1 (collagen type V alpha 1 chain)
- CDH13 (cadherin 13)
- COL5A2 (collagen type V alpha 2 chain)
- SPARC (secreted protein acidic and cysteine rich)
- ABCA1 (ATP binding cassette subfamily A member 1)
- EGFR (epidermal growth factor receptor)
- NAV1 (neuron navigator 1)
- AHNAK (AHNAK nucleoprotein)
- GBE1 (1,4-alpha-glucan branching enzyme 1)
- COL3A1 (collagen type III alpha 1 chain)
- COL8A1 (collagen type VIII alpha 1 chain)
- POTEF (POTE ankyrin domain family member F)
- KCNQ5 (potassium voltage-gated channel subfamily Q member 5)
- SLC39A11 (solute carrier family 39 member 11)
- PBX3 (PBX homeobox 3)
- TPM4 (tropomyosin 4)
- HSP90AB1 (heat shock protein 90 alpha family class B member 1)
- EFNA5 (ephrin A5)
- SIPA1L3 (signal induced proliferation associated 1 like 3)
- APP (amyloid beta precursor protein)
- STC1 (stanniocalcin 1)
- LDHA (lactate dehydrogenase A)
- CACNA2D3 (calcium voltage-gated channel auxiliary subunit alpha2delta 3)
- PKM (pyruvate kinase M1/2)
- FLNB (filamin B)
- LOC112694756 (uncharaterized LOC112694756)
- NAV2 (neuron navigator 2)
- KCNMA1 (potassium calcium-activated channel subfamily M alpha 1)
- LAMC1 (laminin subunit gamma 1)
- SEPTIN9 (septin 9)
- TPM3 (tropomyosin 3)
- MAP1B (microtubule associated protein 1B)
- RUNX1 (RUNX family transcription factor 1)
- GLIS3 (GLIS family zinc finger 3)
- ENO1 (enolase 1)
- CENPF (centromere protein F)
- FSTL1 (follistatin like 1)
- TFPI (tissue factor pathway inhibitor)
- PTPN14 (protein tyrosine phosphatase non-receptor type 14)
- UBC (ubiquitin C)
- ATP13A3 (ATPase 13A3)
- FN1 (fibronectin 1)
- LOX (lysyl oxidase)
- AGAP1 (ArfGAP with GTPase domain, ankyrin repeat and PH domain 1)
- ASPH (aspartate beta-hydroxylase)
- ARL6IP1 (ARL6 interacting reticulophagy regulator 1)
- HDAC9 (histone deacetylase 9)
- HNRNPA2B1 (heterogeneous nuclear ribonucleoprotein A2/B1)
- DST (dystonin)
- CD59 (CD59 molecule (CD59 blood group))
- MACF1 (microtubule actin crosslinking factor 1)
- FLNA (filamin A)
- SERPINE1 (serpin family E member 1)
- DOCK5 (dedicator of cytokinesis 5)
- PLOD2 (procollagen-lysine,2-oxoglutarate 5-dioxygenase 2)
- CRIM1 (cysteine rich transmembrane BMP regulator 1)
- MYOF (myoferlin)
- SEMA5A (semaphorin 5A)
- EXT1 (exostosin glycosyltransferase 1)
- HS3ST3A1 (heparan sulfate-glucosamine 3-sulfotransferase 3A1)
- SAMD4A (sterile alpha motif domain containing 4A)
- SUCNR1 (succinate receptor 1)
- RPS6KA2 (ribosomal protein S6 kinase A2)
- TENM3 (teneurin transmembrane protein 3)
- FRMD4A (FERM domain containing 4A)
- SLC5A3 (solute carrier family 5 member 3)
- ERRFI1 (ERBB receptor feedback inhibitor 1)
- SPTBN1 (spectrin beta, non-erythrocytic 1)
- ABI3BP (ABI family member 3 binding protein)
- MCL1 (MCL1 apoptosis regulator, BCL2 family member)
- CALR (calreticulin)
- CALU (calumenin)
- FBXL7 (F-box and leucine rich repeat protein 7)
- ABL2 (ABL proto-oncogene 2, non-receptor tyrosine kinase)
- CD99 (CD99 molecule (Xg blood group))
- ITGB1 (integrin subunit beta 1)
- HERC4 (HECT and RLD domain containing E3 ubiquitin protein ligase 4)
- NEK7 (NIMA related kinase 7)
- BNIP3L (BCL2 interacting protein 3 like)
- TAGLN2 (transgelin 2)
- PLAT (plasminogen activator, tissue type)
- DLG1 (discs large MAGUK scaffold protein 1)
- JUN (Jun proto-oncogene, AP-1 transcription factor subunit)
- HIVEP2 (HIVEP zinc finger 2)
- CDK6 (cyclin dependent kinase 6)
- CCND1 (cyclin D1)
- TAOK1 (TAO kinase 1)
- MSN (moesin)
- ITGA3 (integrin subunit alpha 3)
- IL1RAPL1 (interleukin 1 receptor accessory protein like 1)
- MRPS6 (mitochondrial ribosomal protein S6)
- PGK1 (phosphoglycerate kinase 1)
- FLT1 (fms related receptor tyrosine kinase 1)

Decreased expression (100):
MT2A HSPA5 TMSB10 PTMA FTL TPT1 HLA-B IFIH1 GARS1 GAPDH IER3 MT1X POLR2A TNFRSF10B SLC25A37 ERO1A CCL2 NT5C2 RPL35A IRF1 NAMPT RPS19 IFIT3 MXI1 TMOD1
TTC3 FTH1 NFIX TNFAIP2 FRMD5 RPL23 CCL5 FHIP1A HIP1 RPLP1 RPL36 DPYSL3 MARCKS DNAJC1 GNGT1 WTAP RPL34 ADM TRA2A OPTN FAM162A LPCAT2 ANK2 ABI1 DDIT3
PRKD1 RPS3 RPL26 PTP4A2 UBTD2 SSBP2 NFKBIZ UBE2B CXXC5 DENND4A FNBP1L SKIC3 RTN4 PRRC1 RPL12 OSBPL9 GNAS IFITM3 MAP3K2 PNRC1 HILPDA PNISR MAP4K5 MEF2A CLINT1
RPL28 RPS6 ARL15 FAM13B WDFY1 NFKBIA USP3 UBE2D3 MATR3 SERPINE2 WSB1 WARS1 TXNIP FAM13A KIF13A SEC11A ANKRD12 KLF6 PLAUR BBX GPBP1 PLAAT3 RICTOR TGFBR1 KMT2A
